Zileuton_SW 1271
Homo sapiens, Harmonizome dataset Tahoe Therapeutics Tahoe 100M Perturbation Atlas

Zileuton perturbation in SW 1271 cell line (Tahoe Therapeutics)

Set type: drug perturbation
Association: gene-drug perturbation associations by differential expression of gene following drug perturbation
Measurement: gene expression by RNA-seq

Increased expression (100):
- FNDC3B (fibronectin type III domain containing 3B)
- CAPRIN2 (caprin family member 2)
- DERA (deoxyribose-phosphate aldolase)
- FTH1 (ferritin heavy chain 1)
- EEF2 (eukaryotic translation elongation factor 2)
- PHLDB2 (pleckstrin homology like domain family B member 2)
- DGKD (diacylglycerol kinase delta)
- DNER (delta/notch like EGF repeat containing)
- TGFBR2 (transforming growth factor beta receptor 2)
- RNF111 (ring finger protein 111)
- PARD3 (par-3 family cell polarity regulator)
- AKAP12 (A-kinase anchoring protein 12)
- IGFBP3 (insulin like growth factor binding protein 3)
- GIGYF2 (GRB10 interacting GYF protein 2)
- TCF12 (transcription factor 12)
- DSCAM (DS cell adhesion molecule)
- PBX3 (PBX homeobox 3)
- EXOC6B (exocyst complex component 6B)
- EPAS1 (endothelial PAS domain protein 1)
- BRAF (B-Raf proto-oncogene, serine/threonine kinase)
- IL1RAP (interleukin 1 receptor accessory protein)
- SEMA3C (semaphorin 3C)
- ITGA2 (integrin subunit alpha 2)
- CTNNB1 (catenin beta 1)
- UBE2E1 (ubiquitin conjugating enzyme E2 E1)
- MNAT1 (MNAT1 component of CDK activating kinase)
- ITCH (itchy E3 ubiquitin protein ligase)
- ARHGEF12 (Rho guanine nucleotide exchange factor 12)
- RPL4 (ribosomal protein L4)
- THSD4 (thrombospondin type 1 domain containing 4)
- FMNL2 (formin like 2)
- LDHA (lactate dehydrogenase A)
- PDE8A (phosphodiesterase 8A)
- DPYD (dihydropyrimidine dehydrogenase)
- ABL1 (ABL proto-oncogene 1, non-receptor tyrosine kinase)
- ZMYND8 (zinc finger MYND-type containing 8)
- BASP1 (brain abundant membrane attached signal protein 1)
- LRBA (LPS responsive beige-like anchor protein)
- TAOK3 (TAO kinase 3)
- CLASP2 (cytoplasmic linker associated protein 2)
- CLASP1 (cytoplasmic linker associated protein 1)
- NEDD4 (NEDD4 E3 ubiquitin protein ligase)
- IPO11 (importin 11)
- ATP13A3 (ATPase 13A3)
- RNF145 (ring finger protein 145)
- RERE (arginine-glutamic acid dipeptide repeats)
- DIP2B (DIP2 acetate--CoA ligase B (putative))
- NBR1 (NBR1 autophagy cargo receptor)
- PRKDC (protein kinase, DNA-activated, catalytic subunit)
- RGS17 (regulator of G protein signaling 17)
- MARCHF7 (membrane associated ring-CH-type finger 7)
- TP53BP1 (tumor protein p53 binding protein 1)
- KIAA1328 (KIAA1328)
- STEAP3 (STEAP3 metalloreductase)
- CUL3 (cullin 3)
- AHR (aryl hydrocarbon receptor)
- PALM2AKAP2 (PALM2 and AKAP2 fusion)
- SNX9 (sorting nexin 9)
- ATF7IP (activating transcription factor 7 interacting protein)
- ARHGAP18 (Rho GTPase activating protein 18)
- DHX15 (DEAH-box helicase 15)
- CNOT2 (CCR4-NOT transcription complex subunit 2)
- TPI1 (triosephosphate isomerase 1)
- MARCHF6 (membrane associated ring-CH-type finger 6)
- TANC2 (tetratricopeptide repeat, ankyrin repeat and coiled-coil containing 2)
- DYNC1I2 (dynein cytoplasmic 1 intermediate chain 2)
- NEK1 (NIMA related kinase 1)
- KMT2C (lysine methyltransferase 2C)
- PRKD1 (protein kinase D1)
- WDFY2 (WD repeat and FYVE domain containing 2)
- SMARCC2 (SWI/SNF related BAF chromatin remodeling complex subunit C2)
- RAB31 (RAB31, member RAS oncogene family)
- TBC1D23 (TBC1 domain family member 23)
- GPR107 (G protein-coupled receptor 107)
- UBR2 (ubiquitin protein ligase E3 component n-recognin 2)
- PTPN1 (protein tyrosine phosphatase non-receptor type 1)
- TBC1D8 (TBC1 domain family member 8)
- NBAS (NBAS subunit of NRZ tethering complex)
- SLCO4A1 (solute carrier organic anion transporter family member 4A1)
- NAMPT (nicotinamide phosphoribosyltransferase)
- HERC4 (HECT and RLD domain containing E3 ubiquitin protein ligase 4)
- ZBTB25 (zinc finger and BTB domain containing 25)
- ZNF407 (zinc finger protein 407)
- SNX13 (sorting nexin 13)
- HDLBP (high density lipoprotein binding protein)
- UBE3A (ubiquitin protein ligase E3A)
- PCMT1 (protein-L-isoaspartate (D-aspartate) O-methyltransferase)
- PAG1 (phosphoprotein membrane anchor with glycosphingolipid microdomains 1)
- COPA (coat protein complex I subunit alpha)
- BDP1 (BDP1 general transcription factor IIIB subunit)
- TLK1 (tousled like kinase 1)
- SMURF1 (SMAD specific E3 ubiquitin protein ligase 1)
- ZFR (zinc finger RNA binding protein)
- FAM3C (FAM3 metabolism regulating signaling molecule C)
- CUL5 (cullin 5)
- MAP3K20 (mitogen-activated protein kinase kinase kinase 20)
- APPBP2 (amyloid beta precursor protein binding protein 2)
- HMGB1 (high mobility group box 1)
- NT5E (5'-nucleotidase ecto)
- CNST (consortin, connexin sorting protein)

Decreased expression (100):
GAPDH, HSP90AA1, HSP90B1, CENPF, SQSTM1, GOLGA4, NAP1L1, NAV2, UACA, ERBIN, PTMA, SMYD3, ATM, BIRC3, RRBP1, TOP2A, LMO7, ANKRD12, TPT1, GOLGB1, RBM39, FBXO11, TPX2, BIRC6, PHF20,
ERC2, YBX3, CPNE1, HNRNPH1, NUCKS1, CALM2, ANLN, TAF1D, ANKRD28, TXNRD1, CRIM1, CD44, NF1, CALU, DEK, CEP57, SPAG9, MACF1, FBXL7, OGA, VDAC1, SETD5, B2M, EIF5B, RPL26,
NFE2L2, RPL36, CEP350, LMNA, PAFAH1B1, RPL38, HSP90AB1, DENND4A, KIF5B, PABPC1, WNK1, LRCH3, CBFA2T2, S100A10, ARID1B, MT2A, PACSIN2, NIPBL, RBMX, SERPINE2, NUP58, RALY, TAX1BP1, RNASE1, ZEB1,
BCAS3, RTN4, YWHAZ, GAS2L3, OSBPL8, CKAP5, PPP6R3, YAP1, ENO1, TMEM123, CKAP2, KMT2A, DHX34, H1-0, CCNL1, IARS1, RAB10, ARL6IP1, RPLP0, HSPA5, SRRM2, ACTR2, LRPPRC, HNRNPA2B1, TMEM167A
